# Foxy-5

Organism: Homo sapiens
Source: Enrichr library LINCS L1000 Chem Pert Consensus Sigs
Set type: genes differentially expressed after treatment with a drug or compound
Resource: https://maayanlab.cloud/sigcom-lincs/#/Download

Up-regulated or higher (247):
LTF, MMP16, UGCG, C1QB, MYL12B, TGIF1, SERPINB4, APMAP, ENC1, KCNK3, DPP3, RAD51AP1, AKR7A2, SF3B5, NR2F2, DKK1, MAGEA3, S100P, FBXL7, C3, TOMM34, TYMS, SPRY1, CSTB, LMO4,
GPR171, ETV1, CYP3A5, NIT2, IGF2BP3, MXRA5, GNAS, NES, WT1, GSPT2, TNFSF10, CYP4F3, PRG2, PCSK6, MECOM, CLDN1, TM4SF1, GABRP, PTCH1, SOCS2, SERPINB3, SLC25A24, HMGN3, GPNMB, ALB,
WTAP, PDZK1, ALDH3B2, CLC, KDM6A, TMEM100, FPGS, ANXA3, PRAME, TCF21, LY6E, MEIS1, UPK1B, MMP9, UBA1, CYP4B1, GSTA1, NUP85, PVALB, NOL11, NXT2, CMTM6, IDI1, ITPA, TMEM45A,
TIMM17A, HOPX, BCL2L1, MXRA7, SPON2, IL1R1, ROBO1, ARMCX6, WWTR1, VPS28, AUTS2, CRP, EPHA3, FADD, KRT23, MUC16, IFT25, SMC1A, TBC1D16, AADAC, SCGB1A1, MGP, LAMA5, MMP10, IGFBP2,
MAGEA6, HSD11B1, ACSL4, VCAM1, COPS7A, PODXL, PHLDA1, SUB1, SEMA3A, CLU, APOB, VSIG4, SELENOP, NBL1, NTS, GPR37, IFI16, TBL1X, STAR, NAV3, EIF1AX, MATN2, OSMR, GSTO1, CD9,
IGFBP4, GC, ARG2, CCL19, MRPL58, RAB20, PPP1CA, CDS1, PCNA, GSDME, PBX1, ME1, SUV39H1, PLAT, KIF5C, RGL1, C7, IFITM2, CP, CNOT4, IGFBP1, TACSTD2, ELK3, FKBP10, BCAT1,
DYNLRB1, PTPN13, NR2F1, TCF4, SLC19A2, DLK1, PDGFC, E2F6, PTGDS, MSLN, LYPD1, SLCO4A1, ABCC4, MNAT1, RBP1, HMG20B, BCHE, SOAT1, HP, APOC1, PDZD2, BTBD3, FGG, MAGEA12, CX3CL1,
TCN1, LRIG1, CIB1, NHERF1, EMX2, CLDN10, RAB13, SHCBP1, APPBP2, TPST1, FASTKD3, RPN2, FOXC1, MS4A3, F3, PIR, CD58, FJX1, CPB1, CD40, SLC24A3, KRT15, TOM1L1, ISLR, TM4SF4,
ISYNA1, PUDP, DYNLT1, CPD, SNRPB, TMEM231, FAM3C, AHNAK2, RNF4, ELANE, RBPMS, FGFR3, TSPAN12, SCGB1D2, SEC14L1, GZMK, BBOX1, MYO6, S100A12, MEIS2, GSAP, CSTA, NPL, UCP2, ANXA4,
CXCL6, FAH, ARHGDIB, MT1F, CASP4, KIF14, NPAS2, HHEX, ADGRL2, TFPI, SOX9, UXT, CHD9, PLTP, COL6A3, SDC4, DEFA4, SPRY4, KRT17, CANT1, ELF5, TMEM267

Down-regulated or lower (243):
ACKR3, ACLY, ACOX2, ACTA1, ACTC1, ADA2, ADM, AKT3, ALDH2, ANG, ANXA1, AOC1, APLP1, ARL6IP1, ARPP19, ASPH, ATG3, ATP1A2, ATP2A3, ATP5MC3, ATP8A1, ATP8B1, BEX4, BPHL, C1QTNF3,
CA2, CA4, CADM1, CALB1, CASP10, CASP2, CCN3, CCNB1, CCP110, CD1D, CD200, CDC20, CDH17, CEACAM5, CELF2, CEMIP2, CHN2, CHPT1, CLCA1, CLEC4A, CLIC4, COG7, COL10A1, COL11A1, COL8A2,
COL9A2, COQ8A, CORO1C, CRK, CRYAB, CXCL12, CXCL14, CXCL3, CYBB, CYTIP, DCAF16, DDX3Y, DFFB, DNAJC12, EEF1A2, EFHD1, EIF1AY, EIF2S3, EIF5A, ENO2, EPB41L3, ESRP1, ETFB, EXPH5, FAM117A,
FBXW12, FGF13, FGL2, FHL1, FLNA, FOSB, FRZB, FYB1, GALNT10, GIMAP6, GLS, GLUL, GPA33, GPRC5A, GREM1, GSE1, HACD2, HAUS2, HBB, HOOK2, HPGD, HSD11B2, HSPA2, HSPA6, HSPB8,
HSPD1, ID1, IFI6, IGFBP5, INHBA, INSM1, ITGA7, JCHAIN, JUNB, KCNS3, KDM5D, KHDRBS3, KLF2, KLF4, KLK1, KLK12, KRT20, LEFTY1, LMCD1, LPIN1, LRRC37A3, MAP2K6, MAP7, MARCKS, MLLT3,
MMP12, MMP3, MNDA, MPHOSPH8, MRPS16, MS4A12, MXI1, MXRA8, MYL6B, MYO1B, MZB1, NAAA, NAT2, NDFIP1, NOX1, NPIPB3, NR1D2, NRCAM, NRN1, NTRK2, NUP210, NVL, OGDHL, OXA1L, PAK1,
PALLD, PARM1, PCDH9, PCP4, PDZK1IP1, PGGHG, PIGR, PIP, PIP5K1B, PLA2G2A, PLEKHB1, PLK2, PLN, PNISR, PNRC1, POLR2I, PON3, POSTN, PPM1B, PPP2R5E, PPP3CA, PPP3R1, PRR11, PRUNE2, PSAP,
PSIP1, PTGER4, PTP4A3, PTTG1, QKI, RAP1GAP2, RASA4, RCAN2, RCBTB2, RIOK3, RNF125, RPS6KA1, RRS1, RTN4, RUBCNL, S100A14, S100A7, SAT1, SCG2, SCN3A, SCUBE2, SIDT1, SLC16A1, SLC1A1, SLC26A2,
SLC7A5, SORBS1, SPARC, SPINK2, SPINK4, SPINT1, SPINT2, SPOCK1, SPTAN1, SRSF1, ST18, STK38L, SULF1, SV2A, TAPBPL, TCEAL2, TCF7, TFDP2, TGFBI, THBS1, TKT, TLR4, TMPRSS2, TNFRSF17, TNNC1,
TOMM20, TOX3, TPD52, TRAM1, TSPAN7, TTC39A, TWIST1, UCHL1, USP6NL, YWHAE, ZBTB18, ZEB2, ZFAND5, ZG16, ZNF160, ZNF44, ZNF611, ZNF721
